Organism: Homo sapiens
Source: CM4AI KOLF21J CRISPRi Gene Perturbation Atlas, Harmonizome

Up-regulated genes (279):
ABCB11, ACKR2, ACSBG2, ACSL6, AFDN, AGAP2, AHCYL1, ALG10B, ALG11, ANKRD55, ANKRD61, APOA2, ARHGAP40, ARHGEF25, ARRDC5, ASB4, ATP1A4, BATF2, BEND2, BHLHE40, BMF, C11orf91, C17orf107, CA1, CABCOCO1,
CAMK2D, CAPN2, CATSPERD, CCDC177, CCL27, CCNA1, CD300E, CEBPD, CENPVL3, CITED1, CLEC1A, CLHC1, CLIC2, CNOT8, COX6A2, COXFA4L2, CPEB4, CPHXL2, CPTP, CTXN3, CYP2C19, CYP4Z1, DCUN1D1, DDX17, DES,
DIRAS2, DMTF1, DOK2, ECPAS, EDDM3A, EFHC1, EGR2, ELL2, ELP4, EPHA10, EPHA5, EQTN, ERLIN2, ERN2, ESPNL, FABP12, FAM135B, FAM209A, FAM237A, FGF17, FOXP3, FUT8, GALNTL5, GARS1, GATA4,
GC, GDA, GFY, GJA4, GJB6, GLB1L3, GLOD5, GMNC, GP1BB, GPBAR1, GPC3, GPR85, GPX3, GRK1, GSTT2B, GUCY1A1, GYPE, GYS2, HERC3, HILPDA, HLA-DPA1, HPGD, HSPA1L, HSPA2, HTR1B,
HYPK, ICAM2, IFIT2, IGIP, INCA1, INTS10, ISLR2, ITGA10, ITGB1BP2, ITIH2, IZUMO1, KCNK15, KCNS2, KIF15, KLF17, KLHL20, KLHL34, LIF, LMOD3, LMX1B, LOC107986837, LOC124902436, LPP, LRRC26, LRRC55,
LRRD1, LRRTM1, LYVE1, MAGEB1, MAGED4B, MARCHF5, MATK, MATN1, MDFIC2, MISP3, MROH6, MRPL45, MTAP, MTNR1B, MYL7, MYO16, MYO1G, MYO5C, MYZAP, NDUFV2, NECTIN4, NGB, NLGN4X, NLRP3, NMUR1,
NOD2, NOMO2, NOTCH4, NPIPA6, NSUN4, NTN5, NTRK2, OOSP4A, OPRK1, OPTC, OR10A2, OR2AT4, OR52N2, OR56A4, ORM1, OTUB2, OXT, PATE4, PAXIP1, PCDHA10, PCDHA5, PCDHAC2, PCDHB12, PCDHGA12, PCNX2,
PDE3A, PDLIM3, PGAM4, PHF14, PLCXD3, PLIN1, PNMA8C, PNN, PODN, POTEI, POTEJ, POU4F1, POU5F2, PRAM1, PRDM12, PRDM4, PSMA8, PSMG2, PTPRQ, RAB40AL, RGL4, RIMS2, RIPK2, RLBP1, RNASE1,
RNASE4, RNPEP, RUNX3, S100B, S1PR5, SASH3, SCNN1B, SCRT2, SEMA3B, SEMA4F, SFXN3, SH2B3, SLC11A1, SLC22A11, SLC22A16, SLC25A14, SLC35H1, SLC39A12, SLC9A3, SMCR8, SMIM26, SMIM43, SMO, SPART, SPATA31A1,
SPDYE6, SPHKAP, STAB1, STAP1, STOML3, STXBP2, SUSD3, SYNPO2L, SYPL2, TAF1C, TAS2R19, TAS2R5, TBATA, TCTN2, TDRD3, TEKTL1, TEX28, TFAP2E, TIE1, TIFA, TIGD3, TMEM183A, TMEM225B, TMEM233, TPTE,
TRIM11, TRIM63, TRPA1, TSHZ1, TSKU, TTC36, TTLL13, TTLL8, TUG1, TXLNB, TYR, UPB1, UPK3A, VAV2, VPS26A, VPS39, WNT3A, WWP2, YPEL4, ZBTB21, ZEB2, ZNF121, ZNF222, ZNF282, ZNF343,
ZNF407, ZNF491, ZNF593OS, ZPLD1

Silenced gene: NSL1
